ADCK5
Homo sapiens, Harmonizome dataset LINCS L1000 CMAP CRISPR Knockout Consensus Signatures

aarF domain containing kinase 5.  (NCBI Entrez Gene Database, 203054)

Link: https://ncbi.nlm.nih.gov/gene/203054
Set type: gene perturbation
Association: gene-gene associations by differential expression of gene A following perturbation of gene B
Measurement: gene expression by L1000 assay

Increased expression (249):
TENT5A, AKR1C2, CADM1, RNASE1, CHGB, TIMM9, MFAP5, SIK1, AKR1C3, LMO3, DYNLL1, BMP2, HSPA1A, PCNA, PCP4, IL13RA2, TSPAN13, CRYAB, AKR1C1, GLS, TPD52L1, BEX1, ZMYM2, CHRDL1, FHL1,
HPGD, STC2, SMAD7, PKP1, FOSB, TXNDC9, CDK2AP1, CEACAM6, GPNMB, RTN2, MN1, CRABP1, CLEC3B, TAGLN, CCN3, GSN, TUBA4A, TTN, AKAP8, TSPYL5, BRD4, PLCB1, INHBA, FKBP1B, RSAD2,
FOLR1, LAPTM4B, CTSA, SPINK2, TNNC1, PHACTR2, ACAA2, KLF4, PLTP, INA, RNF6, MIR22HG, NEFM, PGAM1, HSPB8, BEX4, ATP1B3, SFTPB, FABP4, GNAS, NEAT1, DNAJA3, CMAHP, NR4A1, LPCAT1,
PFDN4, EGR2, MALL, FIS1, ID1, EREG, PLAGL1, ADH1B, DAAM2, EIF5B, TPBG, BLTP2, PGC, SASH1, CHAC1, CCL8, STK26, TSPO, TYMS, CYP4B1, RGS16, HSPB7, GADD45A, MX1, PLCXD1,
VGLL4, IFI44L, MCOLN1, PLPP3, CKM, RBM47, OPN3, GEM, SLC30A1, DDIT3, ENPP2, SERPINB2, NR4A2, PPP1R1A, FCER2, DPT, PPP2R5E, GTPBP2, GBA1LP, PPARG, CD36, LMNA, ISG15, CALCA, TCTA,
LYPD3, NPTN, SCGN, ZBTB16, EGR3, FSTL3, CXCL13, FGG, ASPA, TPSAB1, SIRPA, ACTC1, MAP7, FAM30A, FOSL2, MYL2, PER1, KLF7, REC8, STX4, RBPMS, SFTPD, NR4A3, EPHX1, TNFAIP6,
POLR1D, CD55, ELN, IGHMBP2, RNF128, POSTN, DNASE1L1, EPHX3, PDPK1, IFIT1, SLC35G2, PKM, H1-0, MOB4, INAVA, MT1M, SELENOP, SLC75A1, PHLDA3, MELK, COQ10B, PLXND1, NAGPA, KCNK3, CXCL14,
XYLT1, PCOLCE2, LY6E, ARMCX1, CA4, HSPE1, ACTA1, DDR2, ANGPTL4, SOD3, IL6, HMOX1, LSP1, ALOX15B, GRN, FBLN1, HPRT1, ANKRD11, SLC7A5, ANK2, OBSL1, NIT1, SERPING1, FZD5, VPS35L,
OAS1, MEST, PPL, SC5D, MAIP1, S100P, NKX2-1, DHDDS, ARMCX2, RERE, SOCS2, CRLF1, HSPH1, ANXA4, LOC283683, PRDX4, DSE, CYP17A1, AQP1, NDUFS1, STAT6, SLC29A1, PRSS8, PLXNA2, GSTP1,
TWIST1, ELP1, SCGB1A1, HERC6, EIF1AY, ELMO1, GPC4, ENO3, SFTPA2, TUBA3D, LMBRD1, JMJD6, FOCAD, MAGED1, LY6D, GPX3, TIPARP, TNFRSF21, TENT4A, MYBPC1, UNC50, ANGPT1, BCL2L2, BTBD3

Decreased expression (250):
LCN2, CHST15, VNN1, LGALS13, SORD, RARRES1, PRKCA, SCGB2A2, ADD3, S100A8, CX3CR1, BPHL, RGS10, NAT1, FCGBP, DIPK1A, LYZ, KCTD12, DCXR, TFF1, SORL1, STEAP1, CSTA, FABP1, GMDS,
TMEM255A, LOXL2, PI3, XPNPEP1, SRGN, TUBB2A, SERPINE2, MDK, ECI2, LEF1, BAMBI, HAMP, HTRA1, LGALS4, IGFBP2, DMTF1, MLPH, FBP1, IL2RG, SLC12A2, SERPINA1, SLC44A4, GALNT6, DDX42, NQO2,
PLAAT4, PLK1, COL6A3, PLEKHF2, ENOPH1, TOM1L1, PRKD1, SHTN1, MARCKSL1, CLEC11A, CYP4F3, ALDOB, AZIN1, SLC25A37, DDX11, ABLIM1, CFI, F2R, IL6ST, MMP12, CYP3A5, TKTL1, PTPRK, APOC2, PDGFA,
GRAMD1C, DOCK4, CD2, MYOF, SPOCK2, CANT1, OLFM4, NCALD, ANXA3, SNCAIP, ARHGAP29, FAM171A1, CASP1, COG2, TDP1, WWTR1, CD3D, SMCO4, MICB, SLC4A4, HSD11B1, CHI3L1, PDGFRA, MTTP, NELL2,
ARID4A, PDLIM3, RAB4A, AXL, SAT1, HS3ST1, SYNE2, SLC7A11, LTF, AKR1B10, SLCO1B3, CXCL1, BIK, TMEM100, CRYBG1, TM4SF1, REG1B, MATN2, NR1I2, SQOR, PLAT, CDC42, PCTP, NR2F1, RAB20,
HMGN4, TRIB2, CEP57, LRP4, DPEP1, EMP3, PLLP, SLC6A1, TMEM106C, GAS1, DLG5, MAOB, GUCY2C, PRSS21, PRF1, UGT2B15, PIPOX, PJA2, ARHGDIB, THAP12, HEY1, IFI16, ADH1C, KRT15, SOX9,
MAL, SLC22A4, CXCL8, ELK3, NID2, FJX1, COL3A1, BICD1, SLC39A8, RTN1, KLK6, NPL, C7, SULT1E1, IL13RA1, GBP2, CMPK1, SERPINB9, SHCBP1, IFNAR2, MUC16, AK4, SRPX, YWHAZ, RLIG1,
DHRS7, LINC00623, NUSAP1, AQP9, FGFR4, VPS28, CDKN1B, SYNM, PTCH1, PLPBP, IQGAP2, LGALS3, TCF7, PMP2, DRC9, CPS1, FTO, ZHX2, IGFBP1, PITX3, SNHG32, CYP39A1, LLGL2, A1CF, SLC25A13,
COMMD3, CDK14, ZCCHC24, CPQ, SIRT5, GSAP, REG1A, DUSP6, NHERF1, TOMM34, DPYD, RPP40, SERPINB6, PSD3, KIF20A, ZFP36L1, ACSL3, ASRGL1, PBX1, TSPAN12, GRB10, CYP3A4, MDFIC, GATM, ESR1,
FLOT1, MTMR11, CYP4F2, F2RL1, HCLS1, KLHL23, REG3A, TAPBP, CD3E, CIB1, ASH2L, ATXN1, ST6GAL1, NSDHL, MORC4, CALD1, ZW10, PDCD4, RASGRP1, EMP2, ELOVL5, CD9, FOXF1, ERAP1, PHLDA1
